CRCGN011_HEPG2_24H:B09
Homo sapiens, Harmonizome dataset Carcinogenome Chemical Perturbation Carcinogenicity Signatures

2,4-dichlorophenol 9.95 um perturbation at 24 h in HEPG2 (Carcinogenome)

Set type: small molecule perturbation
Association: gene-small molecule perturbation associations by differential expression of gene following small molecule perturbation
Measurement: gene expression by L1000 assay

Increased expression (28):
- ABCC5 (ATP binding cassette subfamily C member 5)
- DYNLT3 (dynein light chain Tctex-type 3)
- PNKP (polynucleotide kinase 3'-phosphatase)
- TLR4 (toll like receptor 4)
- CCDC85B (coiled-coil domain containing 85B)
- NMU (neuromedin U)
- EVL (Enah/Vasp-like)
- ZNF589 (zinc finger protein 589)
- PLSCR3 (phospholipid scramblase 3)
- CEP57 (centrosomal protein 57)
- MEST (mesoderm specific transcript)
- COQ8A (coenzyme Q8A)
- NFATC4 (nuclear factor of activated T cells 4)
- GPER1 (G protein-coupled estrogen receptor 1)
- WASF3 (WASP family member 3)
- FASTKD5 (FASTK mitochondrial RNA regulator 5)
- JADE2 (jade family PHD finger 2)
- ZBTB11 (zinc finger and BTB domain containing 11)
- SLC35B1 (solute carrier family 35 member B1)
- RPS6KA1 (ribosomal protein S6 kinase A1)
- VPS28 (VPS28 subunit of ESCRT-I)
- DIPK1A (divergent protein kinase domain 1A)
- MYL6B (myosin light chain 6B)
- CD40 (CD40 molecule)
- GFOD1 (Gfo/Idh/MocA-like oxidoreductase domain containing 1)
- TIMM13 (translocase of inner mitochondrial membrane 13)
- TREM1 (triggering receptor expressed on myeloid cells 1)
- FIBP (FGF1 intracellular binding protein)

Decreased expression (32):
ST6GALNAC2, GDF15, LDHD, NUP85, HACD3, TLCD3A, ZMIZ1, PSMB8, ANKRD10, MAPK13, OXA1L, ACOX1, EVPL, BPHL, LLGL2, HIVEP1, SAP30BP, NRIP1, MAP3K6, GPS1, TCEAL4, MRPL58, PPOX, DDX42, NPTXR,
MRPS7, CHAF1B, GGA3, NT5C, PRPSAP1, PRPF3, DNAJC15
